# GSE206400 1 V 0 NUSINERSEN MOUSE

Organism: Mus musculus
Source: Enrichr library RummaGEO DrugPerturbations 2025
Set type: genes differentially expressed after treatment with a drug or compound
Resource: https://rummageo.com/

Up-regulated or higher (153):
Abcb9, Adk, Agt, Akt1, Akt1s1, Alad, Aldoc, Angpt2, Ank, Apln, Por, Arl6ip4, Atg4d, Atp5f1b, B3gat3, Brsk2, C1qb, C1qtnf5, Cables1, Camkk1, Capn2, Castor1, Cbx7, Ccdc92, Ccn2,
Cd38, Cdip1, Cdipt, Chst12, Churc1, Coq8a, Coq9, Cpeb1, Cplx1, Crtac1, Ctsb, Ctsd, Ctsf, Dcxr, Dhrs7, Dnajb2, Eef1a2, Efhd2, Endod1, Eno2, Eva1a, Exoc3l4, Faim2, Fbxo2, Fdft1,
Flcn, Fos, Gas6, Gjb6, Gls2, Gmppb, Gpr146, Grhpr, H1f2, H3c1, Habp4, Hacd2, Hcn2, Hdac11, Hmox2, Htra1, Igfbp7, Impact, Bri3, Kcnab2, Kcnk1, Kdsr, Klf15, Klf9, Klhdc3,
Lancl1, Lrtm2, Map1lc3b, Mical2, Miga2, Mppe1, Psap, Mtch1, Mtg1, Mul1, Mxi1, Mypop, Nrip2, Ogdhl, Omg, Panx2, Paqr6, Pdzk1ip1, Peli3, Pex19, Pfkm, Pgp, Phkg1, Phlda3, Pik3ip1, Pink1,
Pitpna, Plaat1, Plekhb1, Pmepa1, Pmm1, Pnkd, Pnpo, Ppm1m, Prkar1a, Prodh, Cap1, Pxmp2, Pygm, Rab34, Rapgef3, Rell2, Rhbdl1, Rhob, Sar1a, Saraf, Scn1b, Sdc4, Sec62, SI, Slc17a7,
Slc19a2, Slc25a33, Slc2a4, Slc35h1, Slc6a9, Smox, Sparc, Sult1a1, Tafa5, Tbc1d10a, Tcp11l2, Them6, Timm8a1, Tm2d2, Tmem176a, Tmem276, Tmem59, Tnfrsf12a, Tpi1, Tprg1l, Tsc22d3, Txnip, Ubac1, Urod, Yipf4,
Zbtb7a, ZNF23

Down-regulated or lower (197):
Xkr4, Celf2, Unc80, Atm, Smc2, Cks2, Plcxd3, Mmp28, Gprin3, Ccdc88a, Dmxl1, Ttc6, Hmgb2, Ezhip, Ocln, Kcnh7, Lrp8, Stx19, Cr2, Il1rapl1, Atr, Pard3, Pura, Plxna3, Fam199x,
Tasor, Atf7ip2, Zfp451, Tek, Flna, Zbtb41, Hmcn1, Bub1, Mmp14, Mdga2, Nbeal1, Esco2, Slc38a5, Vps13a, Dok6, Usp9x, Kalrn, Tex50, Lsr, Abca1, Fsd1l, Zfp638, Lrrc7, Itm2a, Nuf2,
Col19a1, Kat6b, Mex3a, Syne1, Tnfsf10, Grb7, Rsbn1, Rbm26, She, Mmp16, Dbf4, Foxf1, Pcdh11x, Bltp1, Tbx1, Wnk3, Ccnb1, Nckap5, Klf11, Apcdd1, Mdn1, Cdc20, ZNF804B, St6gal2, Sox17,
Ndc80, Ncan, Rgs5, Osmr, Fut9, Afdn, Fam124b, Kcnh5, Gmip, Myo1b, Rp2, Zdbf2, Xrn1, Kif20a, Kcp, Prc1, Top2b, Atp11c, Dcx, Thoc2, Prkg1, Kmt2d, Trim67, Adgre5, Rev3l,
Csmd2, Pimreg, Scai, Draxin, Csrnp3, Nfib, Tcf7l2, Atrx, Sgo1, Homer1, Bub1b, Tia1, Pabpc5, Smg1, Tenm1, Osbpl8, Zfp366, Cxcl12, Ephb4, Pclo, Map3k2, Traf5, Gucy1a2, Foxm1, Tiam2,
Nexmif, Nos3, Fzd6, Cenpf, Tfrc, Slitrk4, Agrn, Hpgds, Kcnt2, Tasor2, Cdh23, Ptpn4, Cep170, Svep1, Pbk, Dnase1l3, Knstrn, Ect2, Rab11fip1, Xkr6, Sacs, Bicd1, Scn9a, Hycc2, Itga2,
Ncam2, Stra6, Esam, Abcc9, Cldn5, Ccl19, Pask, Tspan18, Pik3r6, Slc4a7, Ube3a, Dock11, Rnf217, Adcy8, Tex15, Foxl2, Scarf1, Stag2, Sox4, Nipbl, Erg, Arap3, Ptprb, Macf1, Ushbp1,
Slc40a1, Neto2, Arhgef5, Tie1, Sox7, Aspm, Adora2a, Obscn, Ca4, Arfgef3, Uggt2, Tead2, Fgd4, Bmpr2, Zwilch, Spaca1, Grm3, Gper1, Sorbs2, Mki67, Nyap2, Dgkh

Study: GSE206400
